Organism: Homo sapiens
Source: Enrichr library L1000 Kinase and GPCR Perturbations
Set type: genes differentially expressed after knockdown, knockout, mutation or overexpression of the named gene
Resource: https://clue.io/

Up-regulated or higher (300):
ABL1, ACP6, ACSBG1, ACVR2A, AHCYL2, AKR7A2, ALDOB, ALDOC, AMELX, ANGEL1, ANKS1B, APIP, ARHGAP44, ARHGEF12, ATG4B, ATXN3, AVIL, B3GALT5, BAMBI, BAZ2B, BBX, BCKDK, BET1, BLCAP, BMP10,
BPI, BTBD8, C11orf71, C1QL1, CACNG1, CADM1, CBLB, CBX8, CD80, CD93, CDIP1, CDK2AP2, CDK5RAP3, CDON, CDR1, CDX2, CEACAM3, CELF3, CFAP45, CFAP46, CHTOP, CMKLR1, CNOT8, COL6A1, CORO1A,
CTAGE11P, CTNNA1, CUEDC2, CUL9, CYLC2, CYRIA, CYRIB, DBT, DDR2, DDX27, DECR2, DENND4C, DGCR2, DLGAP1, DMWD, DNAI4, DOP1B, DRD5, DZIP3, ECH1, EDA, EPHA5, EPM2A, EPPIN, ERCC1,
ERGIC3, ERLIN2, ESRRB, ETFB, FA2H, FAM162A, FAM182B, FAM224A, FAM89B, FASTK, FBP2, FOXA1, FOXC2, FOXJ1, FSCN2, GAA, GABARAPL2, GABRA6, GAGE1, GARNL3, GFRA4, GGA1, GNAT3, GOLPH3L, GPATCH2L,
GRIK2, GRIK3, GRM1, GRN, GSDMB, GSTT2, H2BC7, H3C8, HCG9, HDAC7, HDLBP, HEXA, HLCS, HOXB13, HOXD11, HRH4, HS1BP3, HSPB3, HTR4, IFT122, IGFBP2, INSIG1, IQSEC2, IST1, KAT6B,
KBTBD2, KCNA1, KCND1, KERA, KIAA0319, KIAA0753, KIR2DS3, KLRC3, KMT5B, KRT36, KRTAP2-4, LHPP, LILRA5, LINC00588, LMO4, LMTK1, LOC100128640, LOC100130741, LRP2BP, LRRC37BP1, MAD1L1, MAGEB4, MAP2K5, MAP2K7, MAPK7,
MAPK9, MASP1, MATR3, MAU2, MC2R, MCF2, MCM3AP, MEOX2, MGAT1, MGC13053, MKRN3, MLH3, MLST8, MRC2, MTMR10, MUC2, MYH1, MYO1F, MYO7B, MYOD1, MYOT, NAGK, NEK11, NES, NEUROD2,
NIPBL, NLK, NOL3, NUBP2, NUDCD3, NUDT7, OBSCN, OCEL1, ODR4, OMG, OMP, OR10H2, OR11A1, OR2F2, OR3A1, OR3A3, OSBP, P2RY4, PAX4, PCDHA6, PCDHB17P, PCDHGA11, PDE1C, PEX16, PFKFB2,
PI4KB, PINK1, PITPNM1, PLA2R1, POFUT2, PPIL6, PPY2P, PRAMEF10, PRKCE, PRKG1, PROC, PSORS1C1, PTGIR, PTPRJ, RAC1, RACK1, RAPGEF4, RECK, REEP2, RFX3, RNF7, ROPN1B, RPGR, S100PBP, SCIN,
SCN8A, SCN9A, SEMG2, SERINC3, SF3A2, SHFL, SIGLEC8, SIX2, SKIL, SLC17A2, SLC1A5, SLC1A7, SLC27A3, SLC2A4, SLC30A4, SLC39A9, SLC4A5, SLC9A3, SMAD6, SMG7-AS1, SMIM2, SNX1, SNX13, SOCS3, SOX1,
SOX4, SPAM1, SPATA1, SPPL2B, ST3GAL5, ST8SIA3, STAM2, SYDE1, SYNRG, TAFAZZIN, TBC1D31, TBX4, TCAF1, TIMP2, TJP3, TLL2, TLR4, TM4SF5, TMEM161A, TNNT3, TNXB, TP53I11, TPM3, TRABD, TRAPPC6A,
TRAPPC9, TRPC1, TRPC3, TUBB7P, TUBG2, TXNIP, UBQLN4, UNC5B, URGCP, USP32, VIL1, VPS13B, WDTC1, WRAP73, WSCD2, ZFP36, ZMAT5, ZNF157, ZNF287, ZNF493, ZNF580, ZNF613, ZNF688, ZNF816, ZNF821

Down-regulated or lower (300):
ACRV1, ADCY9, ADD1, AKAP6, AKIRIN1, ALDH1B1, ALOXE3, ANO1, ANXA3, APPL1, ARHGEF15, ARRB1, ASCC3, ASCL1, ASTN1, ATF7, ATG3, ATP6V0C, ATXN7, BCORL1, BECN1, BFSP2, BIRC5, BOK, BRCA1,
BUB1, C16orf95, C2CD5, CA5BP1, CABP1, CACNA1G, CAMK2G, CANT1, CASP8AP2, CBL, CCDC70, CCDC82, CCDC86, CCDC9, CCDC93, CD28, CD33, CD47, CD6, CDK4, CDK5R2, CDT1, CDX4, CEACAM4, CEP350,
CEP76, CHST3, CLCC1, CNOT1, CNTLN, COL18A1, CRELD2, CSN2, CSN3, CTC1, CTDSPL, CXCL2, CYP2A7P1, DCAF1, DCAKD, DCHS2, DGKQ, DHODH, DHX29, DICER1, DNAJC13, DNTTIP2, DONSON, DTL, DTX4,
EIF2B1, EIF3J, ELP1, EMC1, ENOPH1, ENTPD2, EXO1, EXOSC2, EYA3, FANCI, FGF17, FIRRM, FNBP4, FOXRED2, FXN, GABRA3, GART, GFOD2, GFRA3, GJB3, GLI2, GMCL1, GP1BB, GPR107, GRM8,
GSG1, GTF2F2, HADH, HAUS3, HAUS5, HEATR1, HIP1R, HLA-DMA, HMGXB3, HS3ST1, HSP90AA1, HSPA4L, HTR2A, HTR7P1, HYAL3, HYAL4, IFNA6, IGHG1, IGKV1D-8, IGSF3, ILF3, ILK, IPO9, ITGB5, ITSN2,
JAM3, JMJD7, JPT2, KBTBD4, KCNC3, KCNC4, KCNQ3, KCNV1, KIF15, KIF5A, KRT3, KRT37, LBR, LIAS, LLGL1, LOC157562, LOC282997, LPAL2, LPCAT3, LSG1, LTC4S, LYRM1, MAGEC3, MAN1A2, MAP3K6,
MAPKAPK5, MCM2, MCM3, MCOLN3, MCTP2, MEGF9, MIEF1, MMS19, MORC3, MPP2, MRPS2, MRPS35, MS4A3, MTDH, MTMR14, MUC3A, MYL7, MYLK, NAV2, NCAPG2, NCKAP1, NCS1, NCSTN, NDRG4, NEUROD6,
NFATC1, NFKB2, NFKBIA, NPIPA1, NPY2R, NUDT15, NUP205, NUP93, OLAH, OPA3, OR52A1, OTOF, PAK1, PARP1, PARP6, PCLAF, PCNA, PDE6A, PDPR, PGBD5, PHF8, PIN1, PISD, PITPNB, PLAAT4,
PLAC4, PLCB2, PLK3, PNMA2, POLA1, POP1, POU3F3, PPIG, PPM1G, PPP1R37, PPP2R3A, PPP2R5D, PPP2R5E, PRC1, PSG2, RABIF, RABL3, RAD17, RBBP5, REV1, RFC3, RFC5, RIF1, RPP30, RPS28,
RRN3P1, RRS1, RSU1, RUBCN, SAMD14, SCAND2P, SDHB, SLC13A2, SLC25A31, SLC35A1, SLC35F2, SLC4A1AP, SLC7A6, SLC9A7, SLIT1, SMARCA2, SMC1A, SNHG20, SNHG3, SNRNP27, SNTG2, SOS2, SPATA2L, SPINT3, SPP1,
SRRT, SRSF2, SS18L1, STAP2, STAT4, STMN1, STX2, SUPT7L, SYT2, TAAR3P, TACSTD2, TAF6L, TAS2R7, TBC1D8, TCP11, TGFBRAP1, THAP10, TIMELESS, TIMM13, TLK1, TM2D1, TMEM208, TMEM242, TMEM40, TMEM62,
TMEM8B, TMPRSS6, TNFSF8, TOP6BL, TOPBP1, TOR1AIP1, TRAF2, TRAPPC14, TRMT13, TRPM1, TSC1, TSC22D2, UNC45A, USP49, UTP25, WASF3, WNT4, WNT8B, WWC1, ZNF280B, ZNF510, ZNF639, ZNF646, ZNF710, ZNF79

Set: LPHN1 knockdown 96h PC3
